# ABI3

Organism: Homo sapiens
Source: Harmonizome dataset LINCS L1000 CMAP CRISPR Knockout Consensus Signatures
Set type: gene perturbation
Association: gene-gene associations by differential expression of gene A following perturbation of gene B
Measurement: gene expression by L1000 assay

ABI family, member 3. This gene encodes a member of an adaptor protein family. Members of this family encode proteins containing a homeobox homology domain, proline rich region and Src-homology 3 (SH3) domain, and are components of the Abi/WAVE complex which regulates actin polymerization. The encoded protein inhibits ectopic metastasis of tumor cells as well as cell migration. This may be accomplished through interaction with p21-activated kinase. Alternative splicing results in multiple transcript variants. [provided by RefSeq, Sep 2013] (NCBI Entrez Gene Database, 51225)

Increased expression (250):
ADO, FGFR3, JCHAIN, PLK1, DNAJA3, SLC26A3, MYBL1, NETO2, SRGN, RNASE1, CLCA1, CSF2RB, SLC4A4, DCXR, POLE2, NES, TMSB15A, PRDX2, DAXX, XIC, AKR7A2, CHN1, CXCL14, CCNF, GGH,
TIMM22, ECI2, KIF20A, GPM6A, TFF3, NTS, TNC, FABP1, DNASE1L3, EPHB2, HADHA, RNF167, CRIP2, UGT2B17, HMMR, PBLD, DHRS11, CLC, UQCRC1, BIRC5, NRGN, PDGFRA, CDKN2C, DEFA5, PCK1,
FASN, REG3A, FKBP11, ADH1C, LRIG1, LAPTM4B, ZNF395, RPA3, FAM3C, MBOAT7, NSL1, CA2, SLC25A11, CHI3L1, SUB1, EGR2, SKP1, CDCA4, CPS1, IMPDH2, AQP4, ZG16, DUT, IL17RB, PLAT,
RUNX3, PCSK6, IDH2, ENO1, C1orf115, NXT2, HPF1, PFKL, CCNA2, ARL6IP1, VCAM1, ACTL6A, CCL22, FABP7, PLOD2, BASP1, LYPLA1, CNR1, HINT1, PKM, RNASEH2A, PTTG1, CHEK2, CD209, CCNB1,
LGALS1, CSTF2T, HILPDA, P2RY14, TNNT1, AKAP7, MCM5, MS4A1, DLGAP5, DEFA6, HOPX, SLC37A4, TMEM38B, PGAM1, PRIM1, SLC6A8, ALPL, SLAMF7, SLC25A15, PPBP, PLAGL1, RPN2, RCN2, AK4, SHCBP1,
ARHGAP19, HEPH, MMD, FBL, MRPS16, ADORA2B, ALDOA, SLC25A1, HPGD, SRI, ADAM19, FGFR4, ERI2, SLC16A1, SUCLG2, SLC2A4RG, COMMD4, FOXM1, ASPM, WNT5A, DCK, CD40, DIO2, COQ8A, PID1,
COL3A1, THY1, CSPG5, LAGE3, CDC25B, ALDH6A1, CETN3, TSKU, SMC1A, LIG1, ATP5MC1, ACOT7, ELOVL5, EGLN3, SI, B3GNT1, GPR171, MKNK1, TMEM106B, SCRG1, ENPP2, AASDHPPT, GPI, APOOL, PXMP2,
CBR4, TST, SAP30, MAB21L2, GJA1, PPA2, PSMD10, THYN1, KCNJ2, BANK1, GZMB, PTPRZ1, TCFL5, TMA16, ADAMDEC1, IMPA2, SATB2, SUV39H1, LOXL2, NEK2, SORBS3, LBR, ASF1B, CDCA3, CDKN1B,
NMU, NLRP2, KLRB1, ACP6, TKTL1, IGFLR1, TDP1, TACC3, ZCCHC10, AURKA, TMEM14A, GBP1, TMT1A, GRB7, MCM2, MDFIC, FGFR2, CDH2, PRMT1, CENPX, GPAA1, HAT1, HMGCS2, ADCY3, UGT2B15,
SAMSN1, PNKP, LCP1, LYVE1, PRC1, PTCH1, AP2M1, RBL1, VPS72, NCAPD3, CDC7, ADK, DPYD, NDP, GTSE1, HBB, TMX1, MEP1A, FANCG, MMRN1, VKORC1, SEMA4C, TPD52, EIF4EBP1, DEK

Decreased expression (247):
HSPB1, HSPA1A, CDKN1A, PERP, S100A11, KRT19, S100A8, MAP7, LCN2, CD55, CRYAB, MX1, TFPI2, AEBP1, TACSTD2, HSPB8, CTSZ, KDM5D, SERPINB2, TRIM22, CSTA, TPD52L1, ATF3, MGP, IFI27,
INHBA, NR4A2, PPP1R15A, EPCAM, FN1, SCNN1A, H2BC5, RND3, TIPARP, MYOF, QPCT, ASS1, CCN2, SLC19A2, EGR1, AZGP1, SYNE3, KLF6, CITED2, PLK2, FOSB, INPP4B, ERBB3, NT5C2, KLK11,
FLRT3, LTF, RHOB, PMAIP1, KYNU, CFB, HMOX1, BTG2, DUSP4, CNPY3, LPAR6, WFDC2, EIF1AY, SERINC5, DEPTOR, TGFA, PRNP, SH3YL1, KRT14, CRABP2, DCLK1, DDIT3, CXCL8, RPS4Y1, ESRP1,
OGA, GALNT14, ZNF91, BAZ2B, MAL, AOPEP, GPRC5A, TENT5A, ZNF430, GPX3, PGGHG, HEBP2, ANXA3, HERC6, FRS2, CEACAM6, MDM2, YBX3, G0S2, POLR2D, FHL2, MYB, ZBED2, PHIP, CST1,
HSPA6, ADAMTS1, PIP, ARHGEF3, SAT1, UBE2L6, AGTPBP1, SLC18A1, RETREG1, PPP4R3A, TBC1D8, GAB2, SVIL, KLHL24, DNAJB1, OAS3, CFD, JUN, SQSTM1, CD9, DUSP1, ASNS, INAVA, AKR1C2, AMOTL2,
THBS2, FGF13, GDF15, ZSCAN18, FRMD4B, SERPINB1, LGALS3BP, GULP1, SCGB2A1, CYBA, IPO13, STK38, S100A9, S100P, KLK10, PCP4, ZMAT3, C3orf52, GLRX, WAC, ZFP36, DYNLL1, IRS1, SH3TC1, RSRC2,
PTK2B, ECM1, YPEL5, ISG20, PON3, MICAL1, SLC1A1, FAM107A, TAP1, SHB, ARHGAP29, CXCL1, PROM1, CRISP3, LRP4, OSR2, ZNF394, MYO6, FBXL5, KRT15, S100A4, PELI1, ALDH1A1, SS18, SLC31A2,
S100A12, PPFIBP1, APOD, CHGB, PEG10, STK26, AKAP12, RET, BAX, KRT18, ACSL1, HOMER2, SOX4, ARMCX1, CEMIP, TSPYL5, MACO1, CALCA, H2BC12, BMP2, MSMB, IL6ST, NR2C1, ACP1, GADD45A,
RFTN1, RIT1, CCL20, CDK7, BEX4, IFI44L, DCN, TNFAIP3, ANXA1, COL16A1, PLAAT4, DNAJB2, PHLDA2, IFI44, SC5D, LAMC2, RAP1GAP2, DUSP10, SERINC1, EHD3, ZFAND5, TGIF1, TRIB3, MFSD1, LEF1,
NBPF10, RBPMS, RTCA, MXRA5, VLDLR, MSRB2, GPATCH2, SLC2A3, ALDH2, DHDDS, RRAGD, HBEGF, HTR2B, RAB25, LAIR1, UBR5, TACC2, H2AC6, CPB1, CSTB, PHLDA1, PRSS23

Link: https://ncbi.nlm.nih.gov/gene/51225
